Organism: Rattus norvegicus
Source: Enrichr library DrugMatrix
Set type: genes differentially expressed in rat or human cells and tissues after a compound
Resource: https://ntp.niehs.nih.gov/drugmatrix/

Up-regulated or higher (326):
Abcc3 Abi3bp Acad8 Acadm Acads Acsl1 Actr10 Acvr1 Adam10 Adora3 Aifm1 Akr1c14 Akt1 Akt2 Alas2 Alox15 Anp32e Anxa1 Anxa5 Aoc3 Apoe Araf Arap1 Arf4 Arf5
Armcx3 Atp1b3 Atp5mc2 Atp5pb Babam2 Bag1 Bckdhb Bckdk Bhlhe41 Bnip2 Bpnt1 Bri3 Brox Btbd1 Btf3 Bzw1 Bzw2 C17h6orf62-ps1 Calm2 Calm3 Camk1 Canx Casq2 Cavin1 Cavin2
Ccdc80 Ccn2 Cd1d1 Cd36 Cd48 Chmp5 Ckm Cnn3 Col1a1 Col4a1 Col5a3 Col6a1 Copa Copb2 Cops2 Cox15 Cox5a Cox7b Cpd Cryab Csrp1 Csrp3 Cstb Ctbp1 Cycs
Dcn Dek Dennd2b Depp1 Dhrs11 Dkk3 Dlat Dnaja2 Dsp Dstn Dusp7 Dynll1 Dyrk2 Ece1 Echs1 Egln3 Eif2s1 Eln Emc10 Ets1 Faap24 Fabp4 Fam111a Fam76a Fblim1
Fbln5 Fh Fhl2 Fkbp1a Fth1 Furin Fzd5 Gask1b Gdi2 Get4 Gja1 Gmpr Gnpat Gpbp1 Grn Grpel1 Guk1 Gyg1 H1f0 Hadh Hipk1 Hmga2 Hmgn3 Hnrnpa1 Hnrnpf
Hnrnpk Hnrnpm Hp1bp3 Hprt1 Hspa4 Hspa5 Hspb8 Hspe1 Iars1 Ibsp Ifngr1 Igfbp5 Il2rg Ilk Itga7 Itgb1 Itpr3 Kcnt1 Klhl7 Lamb2 Lamtor1 Lamtor4 Ldha Ldhal1 Lix1l
LOC685548 Lrpprc Ltbp4 Lum Macrod1 Maged2 Manf Map2k1 Mcrip2 Mfap5 Mfn2 Mlycd Mmp14 Mpc1 Mrfap1 Mtus1 Mybpc3 Ndfip1 Ndrg4 Ndufb10 Ndufb5 Ndufv2 Nedd4 Nedd8 Nek7
Nexn Nid1 Nid2 Npc2 Npm1 Nptxr Nr3c1 Nrep Nudt4 P4hb Pacsin2 Pcsk6 Pde2a Pde4dip Pdia3 Pdia4 Pecam1 Per1 Pfdn5 Pfkm Pgam1 Pgm5 Pkdcc Pklr Pla2g5
Plat Plcg1 Plpp7 Pmp22 Pmpca Polr2f Postn Ppfibp1 Ppif Ppm1b Ppp1cb Ppp1cc Ppp2r1b Prc1 Prdx2 Prpf6 Prph Psma4 Psma5 Psmb3 Pten Ptgfrn Pth2r Rab11a Rab5a
Rab5if Rab6a Rack1 Raly Rbbp7 Rbis Rbm10 Rcn3 Retsat Rheb Rhoc Rpl10 Rpl23 Rpl39 Rpl6 Rps15 Rps19 Rps6 Rpsa Rxrg Samm50 Sccpdh Schip1 Sdcbp Sdhd
Sec11a Selenof Selenop Selenow Serpinh1 Sert1 Sfrp2 Slain2 Slc12a7 Slc16a1 Slc25a3 Slc25a4 Sln Sltm Smad5 Smim7 Snn Snrpel1 Snw1 Sod1 Sod2 Sorbs2 Spag9 Sparc Sparcl1
Spcs3 Src Srsf11 Srsf5 Ss18 Stard7 Stmn1 Sub1 Swi5 Tacr1 Tagln2 Tbca Tceal9 Tcp1 Tfam Tgfb3 Thada Timm10 Timm23 Tmed2 Tmem14c Tmem222 Tmem50b Tmpo Tnni3k
Tnnt2 Tob2 Tpm1 Tpm4 Tpt1 Tram1 Trim35 Tsc22d1 Tspan3 Tuba1b Tubb5 Txndc15 Ube2b Ubr5 Uck1 Uso1 Vdac2 Vegfb Vim Wbp2 Wdr13 Wls Wsb2 Ythdf3 Ywhah
Zeb1

Down-regulated or lower (274):
Acaa2, Acadl, Acadvl, Acat1, Acp6, Acta2, Actn2, Adprhl1, Auh, Ak3, Akr1a1, Anapc11, Anapc5, Apoo, Arhgap21, Arid2, Arl2bp, Arl8b, Armc10, Atp1b1, Atp5f1a, Atp5f1c, Atp5f1d, Atp5mc1, Atp5mc3,
Atp5mf, Atp6v0e2, Baat, Bach1, Bag3, Baiap2, Banf1, Btg2, C13h1orf115, C1qbp, C20h6orf136, C7h8orf82, Ca14, Card19, Cav1, Ccdc141, Ccl2, Ccng1, Cd63, Cd74, Cdip1, Cidea, Cisd3, Clic2, Clic5,
Clpp, Coa5, Col6a3, Coprs, Cops9, Copz2, Coq10a, Coq7, Cox10, Cox14, Cox6a2, Cox8b, Cpt1b, Crat, Cs, Csde1, Ctsf, Cuta, Ddc, Ddx24, Dmac1, Dnajc8, Dnlz, Dnpep, Doc2g,
Dusp2, Dusp3, Eef1b2, Ehd1, Eif3g, Eif5, Etfb, F8, Fbxw5, Fhl1, Folr1, Fos, Fuom, Fxyd2, G0s2, Gars1, Gbe1, Glod5, Glul, Habp4, Hadhb, Hao2, Hhatl, HIAT1, Hmgn1,
Hrc, Hrg, Hspa8, Hspb6, Hspb7, Htra3, Icam1, Id1, Idh3g, Il16, Immt, Ing4, Irf9, Isca1, Isyna1, Itgb1bp2, Jam2, Kcna2, Kgd4, Khdc4, Klf6, Pnp, Lamp1, Lamtor2, Laptm4b,
Ldaf1, Ldhb, Lgals1, Lias, Lmcd1, LOC494529, LOC679725, LOC690109, Lsm14a, Luc7l2, Marchf6, Mdh1, Mdh2, Med1, Mgp, Micos10, Mlip, Mrpl15, Mrpl16, Mrpl4, Mrpl42, Mrpl43, Mrpl45, Mrps12, Mrps18b,
Mrps23, Mrps28, Mrps35, Mtmr2, Myl3, Nap1l4, Naxe, Ndufa10l1, Ndufa3, Ndufa5, Ndufaf3, Ndufaf8, Ndufb11, Ndufb7, Ndufb8, Ndufs2, Ndufs7, Nfib, Nlgn2, Nr0b2, Obscn, Ola1, Otud4, Oxa1l, Pabir1,
Pacc1, Palm2akap2, Park7, Pcca, Pck1, Pdlim3, Pecr, Penk, Pgk1, Phospho1, Pkig, Pkp2, Plaat3, Plbd1, Plin3, Pnpla2, Polr2c, Popdc2, Ppp1ca, Ppp1r18, Psmb7, Psmc4, Psmd2, Psmd4, Psme1,
Ptcd3, Ptp4a3, Ptpn11, Pts, Pxdn, Pxmp4, Rapgef5, Rarres2, Rbmx, RGD1561181, Rhoa, Rmnd5a, Rnase4, Rnf10, Rnf7, Rnps1, Rpl12, Rpl29, Rpl32, Rps17, Rps3a, Rrad, RT1-Da, Rtl8a, Sars1,
Sdhb, Serf2, Serpina3c, Sh3bgr, Slc4a1ap, Slpi, Snx3, Son, Sorbs1, Srp68, Dst, Tars2, Tcea3, Tcf4, Tcp11l2, Tgm2, Tgoln2, Thap3, Tle5, Tm9sf2, Tmcc2, Tmem126a, Tmem134, Tmem256, Tnfrsf12a,
Tnfsf12, Tnks2, Tnni3, Tnrc6a, Tns1, Tomm22, Trak1, Trappc1, Trim72, Tubb4b, Ube2l3, Ubqln4, Uqcc2, Uqcrc2, Use1, Vamp5, Vegfa, Vps51, Xirp1, Zfand6, Zfp219, Zfp330, Zfp36, Zfp36l1

Gene list: Doxapram-20 mg/kg in Saline-Rat-Heart-1d
